LJP005 MCF10A 24H-NVP-AUY922-0.12
Homo sapiens, Enrichr library LINCS L1000 Chem Pert

Set type: genes differentially expressed after treatment with a drug or compound
Resource: https://clue.io/

Up-regulated or higher (171):
ABCA8, ABHD4, ACKR3, ACSF2, ADIRF, AGR2, ALCAM, APOD, AQP1, ATF3, ATP9A, BNIP3L, BTG1, BTG2, C1orf115, C1orf54, CA12, CALB1, CALCOCO1, CBLB, CCNG1, CCPG1, CDKN1A, CEBPA, CFD,
CLU, COL1A2, CPA3, CREBL2, CRYAB, CYFIP2, DAG1, DCN, DDB2, DEFB1, DHRS3, DNAJB2, DNASE2, DSP, DST, EFEMP1, EFHD1, EFNA1, EPHX1, ERBB2, ERBB4, F13A1, FBLN1, FBLN2, FOXO4,
FXR1, GABARAPL1, GATA3, GDF15, GLUL, GOLGB1, GPNMB, GPRC5B, GPX3, GPX4, GSN, H1-2, H2AC6, HCAR3, HEY1, HLA-E, HSPA2, HSPB8, ID4, IDS, IFI6, IFITM1, IGBP1, IGF1R, IGFBP3,
IGFBP5, IL2RB, KCNJ2, KIF2C, KLHL24, KRT19, KRT8, LAMB2, LAMP2, LBH, LITAF, LTBP1, LTBP3, LXN, MAF, MAGED2, MATN2, MCAM, MDFIC, MFAP5, MFGE8, MYLK, NCOA2, NDRG1, NHERF1,
NIBAN1, NOTCH3, NR3C1, NRCAM, NUPR1, ORAI3, P4HTM, PBX1, PBXIP1, PCBP2, PDCD4, PDLIM1, PIK3R3, PLIN1, PLPP3, PNRC1, PROM1, PRSS23, PSAP, PXDC1, QPCT, QPRT, RARRES1, RASGRP1, RBP4,
RETREG1, RPS27L, RRAGD, S100A4, SAT1, SELENBP1, SELENOP, SEMA3B, SEMA3G, SH3BGRL, SLC16A4, SLC2A3, SLC46A3, SLC67A1, SORL1, SOX4, SQSTM1, ST6GALNAC2, STOM, SULF1, SULT1A1, SYNE2, SYNM, SYNPO, TLE2,
TMT1A, TOB1, TPBG, TRAM1, TRIM22, TRPS1, TSC22D3, TSKU, TSPAN6, TXNIP, UBE2H, UCP2, UQCRB, VAV3, VWA5A, WDTC1, XIST, YPEL5, ZMAT3, ZNF91, ZSCAN18

Down-regulated or lower (106):
- ABCE1 (ATP binding cassette subfamily E member 1)
- ADRB2 (adrenoceptor beta 2)
- ANXA5 (annexin A5)
- AXL (AXL receptor tyrosine kinase)
- BOP1 (BOP1 ribosomal biogenesis factor)
- CCNA2 (cyclin A2)
- CDC25A (cell division cycle 25A)
- CDC6 (cell division cycle 6)
- COL4A2 (collagen type IV alpha 2 chain)
- DDX21 (DExD-box helicase 21)
- DKC1 (dyskerin pseudouridine synthase 1)
- DNAJC9 (DnaJ heat shock protein family (Hsp40) member C9)
- DTL (denticleless E3 ubiquitin protein ligase adapter)
- DUSP6 (dual specificity phosphatase 6)
- EGR1 (early growth response 1)
- EIF4EBP1 (eukaryotic translation initiation factor 4E binding protein 1)
- ELK3 (ETS transcription factor ELK3)
- ELOVL6 (ELOVL fatty acid elongase 6)
- EMP1 (epithelial membrane protein 1)
- EREG (epiregulin)
- ETV5 (ETS variant transcription factor 5)
- EXOSC2 (exosome component 2)
- EZH2 (enhancer of zeste 2 polycomb repressive complex 2 subunit)
- F3 (coagulation factor III, tissue factor)
- FABP5 (fatty acid binding protein 5)
- FAM216A (family with sequence similarity 216 member A)
- FEN1 (flap structure-specific endonuclease 1)
- FOSL1 (FOS like 1, AP-1 transcription factor subunit)
- GAL (galanin and GMAP prepropeptide)
- GART (phosphoribosylglycinamide formyltransferase, phosphoribosylglycinamide synthetase, phosphoribosylaminoimidazole synthetase)
- GINS1 (GINS complex subunit 1)
- GINS2 (GINS complex subunit 2)
- GRPEL1 (GrpE like 1, mitochondrial)
- HMGA2 (high mobility group AT-hook 2)
- IER3 (immediate early response 3)
- KIF18B (kinesin family member 18B)
- LBR (lamin B receptor)
- LRRC59 (leucine rich repeat containing 59)
- LTF (lactotransferrin)
- MAK16 (MAK16 homolog)
- MALL (mal, T cell differentiation protein like)
- MAMLD1 (mastermind like domain containing 1)
- MCL1 (MCL1 apoptosis regulator, BCL2 family member)
- MCM10 (minichromosome maintenance 10 replication initiation factor)
- MCM3 (minichromosome maintenance complex component 3)
- MCM4 (minichromosome maintenance complex component 4)
- MCM6 (minichromosome maintenance complex component 6)
- MICAL2 (microtubule associated monooxygenase, calponin and LIM domain containing 2)
- MRTO4 (MRT4 homolog, ribosome maturation factor)
- MYBL2 (MYB proto-oncogene like 2)
- MYC (MYC proto-oncogene, bHLH transcription factor)
- NAMPT (nicotinamide phosphoribosyltransferase)
- NAV3 (neuron navigator 3)
- NME1 (NME/NM23 nucleoside diphosphate kinase 1)
- NOC3L (NOC3 like DNA replication regulator)
- NOLC1 (nucleolar and coiled-body phosphoprotein 1)
- NOP16 (NOP16 nucleolar protein)
- NOP56 (NOP56 ribonucleoprotein)
- NPM3 (nucleophosmin/nucleoplasmin 3)
- NPY (neuropeptide Y)
- NT5E (5'-nucleotidase ecto)
- NXT1 (nuclear transport factor 2 like export factor 1)
- PAICS (phosphoribosylaminoimidazole carboxylase and phosphoribosylaminoimidazolesuccinocarboxamide synthase)
- PAK1IP1 (PAK1 interacting protein 1)
- PARP2 (poly(ADP-ribose) polymerase 2)
- PCSK1 (proprotein convertase subtilisin/kexin type 1)
- PDSS1 (decaprenyl diphosphate synthase subunit 1)
- PFAS (phosphoribosylformylglycinamidine synthase)
- PHLDA1 (pleckstrin homology like domain family A member 1)
- PHLDA2 (pleckstrin homology like domain family A member 2)
- PLEKHM1 (pleckstrin homology and RUN domain containing M1)
- PNP (purine nucleoside phosphorylase)
- POLR1G (RNA polymerase I subunit G)
- POLR3G (RNA polymerase III subunit G)
- PPAT (phosphoribosyl pyrophosphate amidotransferase)
- PRKCA (protein kinase C alpha)
- PRMT1 (protein arginine methyltransferase 1)
- PRPF4 (pre-mRNA splicing tri-snRNP complex factor PRPF4)
- PRPS1 (phosphoribosyl pyrophosphate synthetase 1)
- PRSS2 (serine protease 2)
- PRSS3 (serine protease 3)
- PSPH (phosphoserine phosphatase)
- PTX3 (pentraxin 3)
- PUS7 (pseudouridine synthase 7)
- RANBP1 (RAN binding protein 1)
- RRM2 (ribonucleotide reductase regulatory subunit M2)
- RXYLT1 (ribitol xylosyltransferase 1)
- SACS (sacsin molecular chaperone)
- SCGB2A1 (secretoglobin family 2A member 1)
- SEH1L (SEH1 like nucleoporin)
- SERPINB2 (serpin family B member 2)
- SERPINE1 (serpin family E member 1)
- SIGMAR1 (sigma receptor chaperone 1)
- SLC25A32 (solute carrier family 25 member 32)
- SLPI (secretory leukocyte peptidase inhibitor)
- SNAI2 (snail family transcriptional repressor 2)
- SRM (spermidine synthase)
- SRSF7 (serine and arginine rich splicing factor 7)
- THBS1 (thrombospondin 1)
- TMEM158 (transmembrane protein 158)
- TRAP1 (TNF receptor associated protein 1)
- TRAPPC3 (trafficking protein particle complex subunit 3)
- TRIP13 (thyroid hormone receptor interactor 13)
- TUBB6 (tubulin beta 6 class V)
- UAP1 (UDP-N-acetylglucosamine pyrophosphorylase 1)
- VRK1 (VRK serine/threonine kinase 1)
